# 1-Naphthyl Isothiocyanate-60 mg/kg in Corn Oil-Rat-Liver-0.25d

Organism: Rattus norvegicus
Source: Enrichr library DrugMatrix
Set type: genes differentially expressed in rat or human cells and tissues after a compound
Resource: https://ntp.niehs.nih.gov/drugmatrix/

Up-regulated or higher (313):
Cyb5a Mrps16 Cops9 Tln2 Jun Sod1 Aif1 Vdac3 Hspa8 Mbl1 Sub1 Rps15 Pxmp2 Mpc1 Zfand6 Rpl12 Polg2 Gadd45a Jtb Psmb2 Dpys Glod5 Rpl21 Rps6 Nr1i2
Mtch2 Nupr1 Copb2 Snrnp25 Rab11a Psma6 Sec11a Fmc1 Ciao2a Rheb Hsd17b2 Mrpl16 Cxcl1 Plaat3 RGD1563521 Dnajc15 Arl4a Gadd45gip1 Rps10 Cyp1a1 Marchf6 Ubl4a Pfdn5 Sult2a1 Gtf2h5
Eef1b2 Cyp2c6 Tmem135 Fmo5 Rps17 Gnpnat1 Selenof Mrps7 Pbld1 Slc38a2 Ccl6 Dctpp1 Mfsd2a Mrpl18 Atp5pb Apcs Cox7b Mrpl42 Nedd8 Retreg1 Sar1b Hprt1 Atf3 Mrpl43 Ppa1
Gstp1 Cox7a2l Dram2 Use1 Tnfrsf1a Timm10 Ghdc Plpbp Cmc1 Rpl35a Gsta3 Mgst1 Txn1 Pecr Sds Btg2 Cox19 Dph3 Selenoh Psmc1 Mrpl28 Slc25a25 Psmb10 Psmc2 Banf1
Psme4 Iah1 Inmt Smim26 Rnf7 Bola1 Ctsl Atp5mc3 Rpl39 Ube2g2 Eef1e1 Eif4a1 Nsa2 Selenow Mrps31 Psma5 Stat3 Manf Fos Popdc2 Pck1 Babam2 Serpina10 Mrps33 Insig2
Gtf2b Bzw1 Bud31 Npm1 Rps3a Isca1 Acsl4 Cyp17a1 Cks1b Psmb3 Fkbp11 Gemin6 Rcl1 Per1 Tfrc Aspg Acadl Cept1 Eif3g Rnls Nfe2l2 Klf6 Atp5po Rraga Fam98a
Glyatl2 Mgat3 Rab5if Decr1 Degs1 Tprg1l Psmc4 Gdf15 Mknk1 Psmd13 Tmem256 Tbca Hmox1 Rpl10 Farsb Acbd6 Selenop LOC679725 Zfp36l1 Zfp354a C9 Erlin1 Rpl10a Ahcy Tat
Cbr4 Ndufb11 Grpel1 Gk Emc2 Clpx Atp5mc1 Rpl23 Fh Washc3 Mgmt Rps19 Atp6v1h Btf3 Sert1 Hspb8 Atp5mf Cmbl Sdc2 Rbis Lmbrd1 Zfp36 Nudt4 Rps11 Mrps35
Ndufb5 Bet1 Sult1e1 Vps29 Psmd6 Mrps23 Mrpl30 Abhd2 LOC100912041 Pfdn1 Apoa2 Mrpl32 Psmb7 Hspe1 Polr2i Pnpla2 Pold4 Cdo1 Mrpl15 Cavin3 Cstb Atp1b1 Smad5 C18h18orf32 Gch1
Atraid Urah Pabir1 Cisd1 Cyp1a2 Tmem14c Ppcs Kgd4 Acta2 Ube2v2 Rpl32 Cela1 Churc1 Arpc1a Ibsp Prdx2 Dnajc3 Rps8 Rps20 Prdx4 Tmem126a Cox14 Eif2s2 Acyp1 Snrpb
Uqcc2 Ostf1 Acaa2 Fcna Lage3 Hacl1 Akr1c14 Eif5 C4bpb Arg1 Npc2 Ran Mrpl17 Selenbp1 Ndufb8 Eif2s1 Mat2b Apoa1 Nqo1 Herpud1 RGD1564906 Adamts1 Pah Msrb1 Ephx1
Psma4 Timm8a1 Ifrd1 Psmd12 Txndc12 Asic3 Pdk4 Pgap6 Ttc1 Spp2 Nptxr Rbp1 Cpt1a Wdr12 Emc3 Ube2b Uxt Prdx1 Slc25a33 Tyrobp Mrps5 Enc1 Jagn1 Fabp7 Sdf2l1
Ndufa5 UGT1A6 Akr7a3 Ube2l6 Ddx27 Plac8 Uqcrh RGD1561181 Mat1a Tsku Micos10 Dmac1 Naxd

Down-regulated or lower (287):
Stac3, Tollip, Bsg, Sptbn1, Slc38a3, Cpn1, Reep6, HSD3B, Slpi, Snw1, Cyp51, Prkd3, Tmem205, Macrod1, Slc16a1, Alb, Msmo1, Cxxc5, Etfb, G0s2, Fgb, Cuta, Khk, Tpt1, Slc26a8,
Csad, Wfdc2, Mvk, Ak3, Ndufs7, Gc, Serpind1, Inhbe, Bri3, Ppp1r3c, Puf60, Prph, Srsf5, Abcc6, Ubqln1, Bmp1, Aldh3a2, Dhtkd1, Tmed9, Slc10a1, Stat2, Idi1, Taldo1, Ldha, Cyp2c22,
Akr1d1, Acly, Ephx2, Ddx6, Ugt2b15, Vegfa, Fzd5, Serping1, Gne, Gstt3, Tgm2, Aadat, Hp, Lcat, Eef2, Adh1c, Smim14, Cyp4f6, Copz1, Cyp2f4, Cfi, Acox1, Slc25a10, Stard10, Hspa5,
Prpsap2, Tmem176a, Fbxw5, Cyp2a2, Smpd1, Canx, Hnrnpm, Tmed2, Comt, Bkgd, Dmgdh, Serpina3c, Retsat, Fasn, Dio1, Vtn, Crym, Orm1, Cyp3a23-3a1, Diaph1, Acads, Kank1, Hsd3b7, Hand1, Ankrd46,
Pemt, Cyp2c11, Myh9, Mrfap1, Azgp1, Hpn, Nsdhl, Cpb2, Furin, Tubb4b, Serpina3n, Maob, Apoe, Pon1, Ndufa3, Glul, Dhrs3, Dpp4, Ddc, Sdcbp, Hrg, Gclm, C13h1orf115, Ppp2r1b, Acaa1b,
Xylb, Hhex, Fcgrt, Gstm1, Wdr83os, Acp2, Dab2ip, Baat, Akr1c3, Tst, Mst1, Fads1, Cp, Haao, Egfr, Hao2, Apoa5, Cd74, Pmvk, Slc25a30, Pyroxd2, Amfr, Avpr1a, Rpl18, P4hb,
C1s, Ccdc47, Mxd4, Slco2b1, Dusp7, Calm3, Plg, Asgr1, Gbe1, Ca3, Atrn, Gjb1, Acadvl, Plbd2, Rack1, Ctdsp1, Cyp7a1, Arhgef19, Plau, Ctsc, Slc37a4, Txnip, Cdip1, Stt3b, Ftcd,
Cpq, Snx3, Lipc, Mgat4b, Pts, Gnmt, Shfl, RGD1565157, Serp1, C4bpa, Gucy1b2, Nipsnap1, Slc66a2, Ebp, Mpst, Coa5, Aldh6a1, Acox2, Pgk1, Lamp2, Upb1, Atp5mc2, Rcbtb2, Gcgr, Cth,
Crot, Tob2, Itih4, Slc27a2, Serpina3m, Tsc22d1, Fmo1, Dusp3, Vkorc1, Prelid1, Pdia4, Acsl1, Plpp3, Fetub, Sparc, Uqcrc2, Slc22a18, Gnb1, Znrf1, Dgat2, Tcea3, Csrp1, C2, C3, Tmbim6,
Gck, Cisd3, Cebpa, Grhpr, Rnase4, Gsta2, Trim28, Pdia3, C1h19orf12, Akr1a1, Tm9sf2, Clu, Rbm8a, Isca2, Pgrmc2, Nr1h4, Ang, Anapc5, Cxcl12, Pgrmc1, Nt5e, Tmem150a, Osgin1, Cyp2e1, Cideb,
Sc5d, Nrep, Fth1, Map2k5, Pld2, Proc, Abhd14b, Psmd2, Cib2, Nfib, Tram1, Lypla1, LOC685548, Amacr, Hmgcs1, Pigr, Slc6a13, Mif, Abcb11, Itih3, Hadh, Mpp1, Ethe1, Carhsp1, Cbs,
F10, Wbp2, Sigmar1, Wbp1l, Nipsnap3a, Rnf10, Alad, Ei24, Rarres2, LOC120101643, Gamt, Gckr
